Organism: Homo sapiens
Source: Harmonizome dataset CM4AI KOLF21J CRISPRi Gene Perturbation Atlas
Set type: gene perturbation
Association: gene-gene perturbation associations by differential expression of gene A following perturbation of gene B
Measurement: gene expression by RNA-seq

Increased expression (200):
FOXD1, TXNDC8, CELA3A, HES3, ZDHHC9, GLYAT, NOD2, CES5A, CCL5, LRRC53, MC4R, OR52A5, SECTM1, PRKAG3, FAM153A, PRB1, TAS2R5, SOX1, PDE6A, FGF23, IGFL2, FETUB, ESX1, ABI3BP, GNRHR,
NAA11, CRYGB, SP5, ETV7, C2orf78, AIPL1, MAS1, ADIPOQ, APOBR, XCL1, GRIA1, GABRA4, MYOM3, TRIM73, REN, NRROS, TNS4, SLC28A2, NBEAL2, DRC11L, RTTN, KRT81, JADE1, PDF, CEACAM5,
TMPRSS7, XKR3, LOC124900192, GATA3, ALX3, ROPN1L, SAXO5, WASH8P, KIF1C-AS1, C1orf232, PEAK3, ODAD3, AJM1, TMEM275, STING1, GATA6, ACE2, RNF113A, EID2, NHLRC1, ZNF579, OR2A12, MSX2, CD79A, CLIP4,
AGA, TBX3, C1QTNF8, GPR85, LRRC73, TIMD4, RGS21, BARX2, CNTFR, GSC, CDKN2A, OR2L2, RAB11A, ABCA4, SLC13A2, HAVCR1, PLGRKT, C16orf78, IL36R, GABRR2, ISL1, CHI3L2, DHH, KISS1, HPD,
WDR48, BTNL3, C11orf91, HHATL, QNG1, DUOX2, LRRIQ3, KLF2, EMX2, IL21R, CYP26B1, P2RX3, CLEC1A, ALDH3A1, LGALS14, ADCY4, ADAM18, ZPBP, ZNF831, MB, GOLGA8T, CTSF, PRH2, PATE4, SPATA9,
UTS2B, BEAN1, MESP1, GDPD3, GSTA1, VAV1, DLX3, PDK4, KRT3, ABRA, MAGEC3, DKK2, FOSB, AGR2, GGN, ERAP1, LAMP5, SUN3, ACKR2, SCN3A, BANF2, LRRC31, OR2AP1, CD33, FAM81B,
TWIST1, TMEM132C, LYPLA1, SHISA8, SLC10A6, ARSH, SMCO1, ARHGAP20, APOF, SNAI2, DYTN, OR56B1, FAM89B, FAM78B, NGLY1, ATP5MC1, HSCB, ZMYND15, PXDNL, ZNF843, SNX9, MCUR1, B3GALT5, TNKS, FAM3B,
CILP2, PLAAT4, GSTT4, ATP1A4, CLDN18, ZSWIM3, TMEM64, EEF1A2, ACSM3, CXXC1, BTN2A1, CTNNBL1, ECRG4, SULT1C2, S100A11, FGD6, TXNL1, B4GALT1, TFAP4, FGD3, C19orf81, TIMM22, SPNS2, C4orf50, WDR93

Decreased expression (84):
GPS2 TRABD SYNPO2L DENND1C NRIP2 PKP3 SAMD15 DIABLO CIDEB HEXIM2 MTERF2 SMIM31 VCP SLC10A4 PIERCE2 NIBAN3 PNMA8B CYP3A5 PTGER3 JAGN1 PRKG2 SPATA6L PPP1R17 ZNF846 DNAAF6
ATP5MGL MCRIP2 TRIM72 EBI3 WNT16 SLC22A13 ASIC4 SAMD11 VCX3B ADAMTS9 RASL10A GAPDHS MPP7 PPP1R3A GREP1 ANKRD63 ANXA8 CD200R1 OR4D1 CDCP2 LANCL3 PCDHAC1 CPZ GBX2 RSPH10B
CNTN3 CCDC183 HIPK4 ESYT3 NUDC FZD9 FBXO48 STRIP1 PKP4 F10 EIF4E1B C1orf167 KCNN3 TIMM8A PTAFR RER1 RGS8 ADPRH ENG PNMA2 CSRNP2 EDNRA FA2H LRP1 CLDN15
CDK3 WDR31 RHOF MRPL12 KCNK12 MAGI2 EIF4H MEF2D PM20D2

Set: TACO1
translational activator of mitochondrially encoded cytochrome c oxidase I. This gene encodes a mitochondrial protein that function as a translational activator of mitochondrially-encoded cytochrome c oxidase 1. Mutations in this gene are associated with Leigh syndrome.[provided by RefSeq, Mar 2010] (NCBI Entrez Gene Database, 51204)
